Gene set: GSE206400 3 V 0 NUSINERSEN MOUSE
Species: Mus musculus
Database: Enrichr library RummaGEO DrugPerturbations 2025
Study: GSE206400
Set type: genes differentially expressed after treatment with a drug or compound
Resource: https://rummageo.com/

Up-regulated or higher (79):
- Zfp276 (zinc finger protein (C2H2 type) 276)
- Apod (apolipoprotein D)
- Kif19a (kinesin family member 19A)
- Prop1 (paired like homeodomain factor 1)
- Apln (apelin)
- Palmd (palmdelphin)
- Cpxm2 (carboxypeptidase X, M14 family member 2)
- Sgk3 (serum/glucocorticoid regulated kinase 3)
- Ackr2 (atypical chemokine receptor 2)
- Leng1 (leukocyte receptor cluster (LRC) member 1)
- Timm8a1 (translocase of inner mitochondrial membrane 8A1)
- Adora2a (adenosine A2a receptor)
- Pcyox1l (prenylcysteine oxidase 1 like)
- Nudt13 (nudix hydrolase 13)
- Fuz (fuzzy planar cell polarity protein)
- Hnrnpf (heterogeneous nuclear ribonucleoprotein F)
- Rgs5 (regulator of G-protein signaling 5)
- Plaat3 (phospholipase A and acyltransferase 3)
- Clca2 (chloride channel accessory 2)
- Eci1 (enoyl-Coenzyme A delta isomerase 1)
- Tst (thiosulfate sulfurtransferase, mitochondrial)
- Dusp15 (dual specificity phosphatase-like 15)
- Mmrn2 (multimerin 2)
- Ccnt2 (cyclin T2)
- Nebl (nebulette)
- Ltbp3 (latent transforming growth factor beta binding protein 3)
- Lzts2 (leucine zipper, putative tumor suppressor 2)
- Rbm4 (RNA binding motif protein 4)
- Dnph1 (2'-deoxynucleoside 5'-phosphate N-hydrolase 1)
- Laptm4a (lysosomal-associated protein transmembrane 4A)
- Sgsh (N-sulfoglucosamine sulfohydrolase (sulfamidase))
- Scly (selenocysteine lyase)
- H2ax (H2A.X variant histone)
- Cd164 (CD164 antigen)
- Lactb2 (lactamase, beta 2)
- Chadl (chondroadherin-like)
- P4ha1 (procollagen-proline, 2-oxoglutarate 4-dioxygenase (proline 4-hydroxylase), alpha 1 polypeptide)
- Chchd3 (coiled-coil-helix-coiled-coil-helix domain containing 3)
- Cryab (crystallin, alpha B)
- Cdkn1c (cyclin dependent kinase inhibitor 1C)
- Plod1 (procollagen-lysine, 2-oxoglutarate 5-dioxygenase 1)
- Bcl2l12 (BCL2 like 12)
- Angpt2 (angiopoietin 2)
- Cd82 (CD82 antigen)
- Nudt5 (nudix hydrolase 5)
- Rrbp1 (ribosome binding protein 1)
- Sox3 (SRY (sex determining region Y)-box 3)
- Rfx7 (regulatory factor X, 7)
- Ctsz (cathepsin Z)
- Tor1aip2 (torsin A interacting protein 2)
- Spc24 (SPC24, NDC80 kinetochore complex component, homolog (S. cerevisiae))
- Rnpep (arginyl aminopeptidase (aminopeptidase B))
- Gask1a (golgi associated kinase 1A)
- Gna14 (guanine nucleotide binding protein, alpha 14)
- Pdia3 (protein disulfide isomerase associated 3)
- Slc29a1 (solute carrier family 29 (nucleoside transporters), member 1)
- Snx9 (sorting nexin 9)
- Asap3 (ArfGAP with SH3 domain, ankyrin repeat and PH domain 3)
- Prdx1 (peroxiredoxin 1)
- Mtg2 (mitochondrial ribosome associated GTPase 2)
- Srsf6 (serine and arginine-rich splicing factor 6)
- Tmed2 (transmembrane p24 trafficking protein 2)
- Cpq (carboxypeptidase Q)
- Zmat5 (zinc finger, matrin type 5)
- Stard3 (StAR related lipid transfer domain containing 3)
- Pth1r (parathyroid hormone 1 receptor)
- Hsd17b10 (hydroxysteroid (17-beta) dehydrogenase 10)
- Slc26a11 (solute carrier family 26, member 11)
- Pou2af3 (POU class 2 homeobox associating factor 3)
- Cd63 (CD63 antigen)
- Phlda1 (pleckstrin homology like domain, family A, member 1)
- Ckap2l (cytoskeleton associated protein 2-like)
- Anapc13 (anaphase promoting complex subunit 13)
- Mip (major intrinsic protein of lens fiber)
- Mvd (mevalonate (diphospho) decarboxylase)
- Smtnl1 (smoothelin-like 1)
- Bst2 (bone marrow stromal cell antigen 2)
- Atad2 (ATPase family, AAA domain containing 2)
- Ctsl (cathepsin L)

Down-regulated or lower (72):
Acr, Akt1, Atp13a2, AW554918, B3galt2, Batf3, Bcl11b, Bicdl1, Bloc1s6, Brd2, Cacfd1, Cdkl2, Cpe, Cpne5, Cracdl, Cry2, Dpf1, Epb41l4b, Epc1, Erich4, Farp1, Fbxo21, Fkbp5, Glyr1, Gmip,
Gnal, Gpr21, Grid1, Grk3, Hrk, Hs3st5, Ip6k1, Ipo9, L3mbtl3, Lrrc72, Lypd6, Bap1, Mapk4, Marchf4, Mark1, Meaf6, Mgat4b, Mical2, Mmp24, Nell2, Neurl1a, Nyap2, Orai2, Parp6, Paxip1,
Pkia, Pknox2, Pou6f1, Prelid3a, Ptgfrn, Pxk, Rabgap1, Raf1, Samd14, Shisa6, Slc19a2, Slc22a15, Smpd3, Sobp, Stum, Tesk1, Tlk1, Vash2, Vsig10l, Wsb2, Zfp316, Zfp821
